Organism: Homo sapiens
Source: Enrichr library RummaGEO DrugPerturbations 2025
Set type: genes differentially expressed after treatment with a drug or compound
Resource: https://rummageo.com/

Up-regulated or higher (1426):
A1BG, AASS, ABCA2, ABCB4, ABCB9, ABCC9, ABCG2, ABI1, ABRAXAS1, ACAD10, ACAD11, ACSL5, ACTG1, ACVR1B, ADAM19, ADAMTS10, ADAT2, ADCY4, ADD2, ADGRA3, ADGRG1, ADGRV1, AFDN, AFF2, AGAP1,
AGAP3, AGO2, AGO4, AGRN, AK1, AK4, AKAP12, AKAP13, AKAP17A, AKAP9, AKNA, AKR1B1, ALDH1A1, ALKAL2, ALKBH3, AMER2, AMMECR1, AMN, AMOT, AMPD2, ANKLE2, ANKRD13D, ANKRD33B, ANKRD36, ANKRD45,
ANKS1B, ANO1, AP3B1, APAF1, APBB1IP, APBB2, APOBEC3C, APOBEC3G, ARAP2, AREG, ARFGEF1, ARGLU1, ARHGAP21, ARHGAP25, ARHGAP26, ARHGAP29, ARHGAP42, ARHGAP9, ARHGEF11, ARHGEF12, ARHGEF7, ARID5B, ARL10, ARL11, ARL9,
ARRDC3, ARSD, ARSG, ASAP1, ASAP2, ASPH, ATM, ATP10A, ATP10D, ATP11B, ATP1A3, ATP1A4, ATP2B4, ATP8A1, ATXN2, AUTS2, B2M, B3GNT5, BACH2, BAHCC1, BAZ2B, BCAT1, BCL11A, BIN1, BIVM,
BKGD, BLNK, BLVRB, BMP2, BMP2K, BMPR2, BNC2, BPTF, BRDT, BRWD1, BTBD3, BTBD7, BTG1, BTG2, BTN2A2, BTNL9, C14orf132, C17orf113, C19orf18, C19orf81, C1orf54, C2CD2, C3orf52, C3orf85, C5AR2,
C9orf152, CADM2, CALB1, CALCOCO1, CALCOCO2, CALD1, CAMK1D, CAMK2D, CAMLG, CAMSAP2, CARD8, CASP4, CBARP, CCDC107, CCDC146, CCDC149, CCDC30, CCDC50, CCDC6, CCDC69, CCDC7, CCDC85B, CCDC88C, CCN2, CCNL2,
CD19, CD200, CD22, CD24, CD38, CD46, CD52, CD53, CD58, CD63, CD74, CD79B, CD81, CD9, CD96, CD99, CDC42BPB, CDC42EP3, CDHR3, CDK10, CDK13, CDK14, CDK19, CDKN1C, CDKN2A,
CEACAM21, CEACAM8, CECR2, CELF2, CELF6, CENATAC, CEP170, CEP350, CFH, CFHR2, CFLAR, CGREF1, CHD3, CHD7, CHD9, CHRFAM7A, CHST12, CHST15, CHSY1, CHURC1, CIAO3, CIITA, CILK1, CKAP4, CLCN2,
CLEC11A, CLEC14A, CLEC18A, CLEC2D, CLIP1, CLN8, CLOCK, CLSTN1, CMTM8, CMTR2, CNKSR3, CNN2, CNTN2, CNTNAP2, COBL, COCH, COL27A1, COL4A1, COL4A2, COL4A3, COL5A1, COLEC11, COLQ, COMMD3-BMI1, COMMD6,
CORO2B, CORO6, COTL1, COX19, CPAMD8, CPNE2, CPNE3, CPNE7, CPNE8, CPXM1, CPXM2, CRAT, CREB5, CREBRF, CRIM1, CRMP1, CSKMT, CSNK1E, CSPP1, CTBP2, CTC1, CTNNA1, CTNND1, CTSS, CTXND1,
CUX1, CXXC1, CYB561A3, CYP1A2, CYP27C1, CYP51A1, CYRIA, DAGLB, DALRD3, DCHS2, DDIT4, DDN, DDX17, DDX3Y, DECR1, DEF8, DENND3, DEPP1, DGKD, DGKG, DGKH, DGLUCY, DHTKD1, DIAPH1, DIAPH2,
DIP2C, DIPK1B, DISC1, DISP3, DMD, DMTF1, DNAAF3, DNAAF9, DNAH2, DNAI7, DNAJC15, DNM1L, DNTT, DOCK1, DOCK10, DOCK7, DOK3, DPEP1, DPP7, DRAXIN, DRC11, DRC8, DSTN, DTHD1, DTWD1,
DTX3L, DUSP4, DUSP6, DVL3, DYRK3, EBF1, EBF3, ECHDC2, ECI1, ECM1, EDEM1, EEF2K, EFCAB13, EFHC2, EFNB2, EGLN1, EHD3, EIF1AY, EIF2A, EIF3E, EIF3F, ELOA2, ELOF1, ELOVL2, EMC2,
EMP2, ENAH, ENDOD1, ENG, ENTPD1, EPB41L2, EPHA3, EPHB4, EPM2AIP1, ERC2, ERG, ERGIC1, ERMP1, ERO1B, ERV3-1, ESR1, ETS2, ETV4, ETV5, ETV6, EXTL3, EYA4, EYS, EZH1, F2R,
F2RL2, F2RL3, FA2H, FABP5, FAM107B, FAM135A, FAM171A1, FAM20C, FAM216A, FAM217B, FAM221B, FAM227A, FAM241A, FAM43A, FAM78A, FAM78B, FAM86B2, FARP1, FBRSL1, FBXO11, FBXW7, FCMR, FERMT1, FGD2, FGD4,
FGF8, FGF9, FGFR1, FGFR2, FLACC1, FLII, FLRT2, FLT1, FLT3, FMNL2, FN1, FNBP4, FNDC3B, FOSL2, FOXA2, FOXH1, FOXL2, FOXL2NB, FOXO1, FOXP1, FRRS1L, FST, FUT2, FXR1, FXYD5,
FYCO1, FZD2, FZD9, G6PC3, GABBR1, GAL3ST4, GALNT14, GALNT2, GALNT8, GARIN2, GARIN6, GASK1A, GATD1, GBP1, GCNT1, GCSAM, GDF11, GGA2, GJA1, GLB1L, GLDC, GLG1, GLIS3, GLP1R, GLRX,
GLT1D1, GLUL, GLYAT, GMFG, GNG7, GOLGA3, GOLGA6A, GOLGA8K, GPATCH2L, GPC2, GPCPD1, GPD2, GPM6B, GPR132, GPR85, GPRASP1, GPRIN1, GPRIN3, GPX1, GPX7, GRB10, GRHL2, GRIA1, GRID2IP, GSDMD,
GSDME, GSN, GTF2IRD1, GTF2IRD2B, GTSF1L, GVQW3, GZMA, H2AC11, H2AC4, H2AC6, H2BC4, H3C7, HACD1, HBEGF, HDAC7, HDAC9, HEATR5A, HECTD1, HECW1, HERC5, HES7, HEXIM1, HEY2, HLA-A, HLA-B,
HLA-DMA, HLA-DMB, HLA-DPA1, HLA-DQB2, HLA-DRA, HLA-DRB1, HLA-DRB3, HLA-E, HLA-F, HMBOX1, HMHB1, HMX2, HOOK3, HPS4, HRH2, HS3ST3B1, HSD17B11, HSPB1, HSPG2, HUNK, HVCN1, ICOSLG, ID3, ID4, IDI1,
IER2, IFIT5, IFITM2, IFNA21, IFNLR1, IFT57, IFT81, IGLL1, IGLL5, IL11RA, IL12RB2, IL18BP, IL24, IL6ST, IL7R, IMPACT, IMPG2, INF2, ING4, INPP4B, INPP5F, INPPL1, INSL6, INSR, INSYN2A,
INTS3, IP6K2, IQGAP2, IQSEC1, IQSEC2, IRAG2, IRF2BP2, IRF4, IRGM, IRS2, IRX2, ISG20, ITGA5, ITGA6, ITGA8, ITPR1, ITSN1, JAG2, JARID2, JCHAIN, JUP, KALRN, KANK1, KAT6B, KAZN,
KBTBD11, KCNA3, KCNA6, KCNJ12, KCNJ14, KCNJ16, KCNK12, KCNK9, KCNMA1, KCNMB1, KCNN4, KCNQ5, KCTD15, KCTD3, KDM5B, KDM5D, KDM7A, KHDRBS3, KIAA0040, KIAA1549, KIAA1958, KIF13A, KIF16B, KIF26A, KLF2,
KLF6, KLF9, KLHL24, KLHL33, KLHL36, KLHL6, KRABD2, KRABD5, KTN1, L3MBTL1, L3MBTL4, LAIR1, LAMB1, LAMC1, LAMP5, LAPTM4B, LAPTM5, LARGE1, LARS1, LCN6, LDLRAD2, LDLRAD3, LDLRAP1, LENG9, LFNG,
LGALS1, LGALS3BP, LGI2, LGI4, LILRB4, LMOD3, LOC102724428, LONRF1, LONRF3, LOXL4, LPAR6, LPIN1, LPP, LRP3, LRRC3B, LRRC4, LRRC4C, LRRC75A, LRRFIP1, LRRK1, LRRTM2, LSR, LTBP3, LUC7L3, LY75-CD302,
LYL1, LYN, LYPD6B, MACF1, MACROD2, MACROH2A2, MAGI2, MAML2, MAML3, MAP1B, MAP2K6, MAP3K1, MAP3K5, MAPK10, MAPKAPK2, MARCHF3, MCTP2, MDK, MDM2, MDM4, MED13L, MEF2A, MEF2C, MEGF11, MELTF,
METRNL, MEX3A, MFHAS1, MGAT5, MGST3, MIB2, MICAL1, MICAL3, MIDEAS, MINDY1, MLLT10, MLXIP, MMP12, MOK, MPG, MPPED2, MPST, MPV17L, MPZ, MROH7, MRPL13, MS4A1, MS4A7, MSH6, MSTN,
MSX1, MT1E, MT1G, MT1X, MTCL1, MTDH, MTERF2, MTM1, MTMR12, MTO1, MTUS1, MUC20, MUSK, MXRA7, MYADM, MYB, MYBPH, MYCBP2, MYH7B, MYL6B, MYLK, MYO15B, MYO18A, MYO5B, MYO5C,
MYO9A, MYOG, MYPN, MYRIP, MYT1L, MZB1, N4BP2L2, NAALADL2, NACA, NADK2, NALF1, NAP1L1, NAV1, NCF4, NCKAP1L, NCKAP5, NCOA2, NCOA3, NCS1, NDRG4, NDUFAF6, NECAB1, NEIL1, NEK6, NELL1,
NETO2, NEURL1B, NFAT5, NFATC1, NFATC2, NFATC4, NFIX, NFKB1, NFKBIA, NGLY1, NHERF2, NIBAN3, NIN, NIPAL2, NISCH, NIT2, NKAIN3, NKAIN4, NKTR, NLGN4Y, NLRC3, NLRC5, NLRP1, NME4, NMNAT3,
NNT, NOAZFP, NOL4, NPDC1, NPEPL1, NPHP3, NPIPB13, NPIPB2, NPIPB5, NPIPB6, NPM2, NPY, NR3C1, NRG3, NRIP1, NRIP3, NRP2, NSUN6, NT5DC2, NT5DC3, NT5E, NTNG2, NUDT4, NUMA1, OAF,
OFD1, OGA, OIP5, ONECUT1, OPALIN, OR10H5, OR10K2, OR14J1, OR2A12, OR2L5, OR4D9, OR51B5, OR52A1, OR5AS1, OR7C1, ORAI2, ORAI3, OSBPL10, OSBPL1A, OSTM1, P2RX5, P2RX6, P3H1, P4HA1, PAG1,
PALM2AKAP2, PAN3, PAQR5, PAQR6, PARD3, PARP1, PARP14, PARP8, PARP9, PAX5, PBX1, PBXIP1, PCDH11Y, PCDH18, PCDH9, PCDHGA7, PCM1, PCNX4, PDCD1LG2, PDE1B, PDE1C, PDE7A, PDGFRL, PDLIM1, PDS5B,
PDZD7, PDZRN4, PFKM, PGBD4, PGCKA1, PGGHG, PGLYRP3, PHACTR1, PHACTR3, PHF11, PHF21A, PHLDB1, PHLDB2, PHLPP1, PIGB, PIGM, PIGN, PIGU, PIK3AP1, PIP5K1B, PKIA, PLA2G4B, PLCB1, PLCB4, PLCG1,
PLEKHA1, PLEKHG2, PLS3, PLXNA2, PLXNA3, PLXNB2, PM20D1, PNMA8A, POGLUT1, POLH, POLL, POTEA, PPARA, PPFIA4, PPFIBP1, PPP1R18, PPP3CC, PRAG1, PRAM1, PRDM8, PRELID2, PREX1, PRG2, PRKCE, PRKCH,
PRKD2, PRKG1, PRKX, PROSER2, PRPH2, PRR23E, PRR5L, PRRC2C, PRRT2, PRTG, PRX, PSD3, PSMB9, PTCH1, PTGFRN, PTGR3, PTH1R, PTK2, PTK2B, PTP4A3, PTPN12, PTPN18, PTPRE, PTPRG, PTPRM,
PXDN, PXK, PYCARD, PYDC1, PYROXD2, QRSL1, QSOX1, RAB13, RAB17, RAB20, RAB3GAP2, RAB5B, RABGAP1, RABGAP1L, RADIL, RAI14, RANBP3L, RAP1GAP2, RAP2A, RAPGEF2, RAPGEF3, RAPGEF5, RARB, RASA3, RASD1,
RASEF, RASGRP3, RASSF10, RASSF4, RB1CC1, RBM19, RBM43, RBM5, RBM6, RBMS3, RBPJ, RCBTB2, RCN1, RCOR3, RCSD1, RDH13, RDX, RERE, REXO1, RFLNB, RFX3, RGMA, RGS16, RGS19, RHBDF2,
RHOBTB1, RHOBTB3, RHPN1, RIBC2, RIC1, RIC3, RILPL1, RIMKLB, RIPK2, RIPOR1, RNASEL, RNASET2, RND1, RND3, RNF122, RNF19A, RNF213, RNPC3, ROBO1, ROBO3, ROCK2, RORA, RORB, RPL10A, RPL12,
RPL13A, RPL14, RPL15, RPL17-C18orf32, RPL18A, RPL21, RPL22, RPL22L1, RPL23, RPL27, RPL27A, RPL29, RPL3, RPL31, RPL32, RPL35A, RPL36A, RPL37, RPL37A, RPL38, RPL39, RPL39L, RPL41, RPL5, RPL6,
RPL7, RPL7A, RPL8, RPL9, RPLP1, RPS11, RPS13, RPS14, RPS15A, RPS17, RPS18, RPS19, RPS20, RPS21, RPS24, RPS26, RPS28, RPS29, RPS3, RPS3A, RPS4X, RPS4Y1, RPS6, RPS6KA2, RPS8,
RPSA2, RRBP1, RSL24D1, RSRP1, RTKN, RTP4, RUNX1, RXRA, S100A13, S1PR4, SBNO1, SCARB1, SCARB2, SCG2, SCML4, SCPEP1, SDK1, SEC14L3, SECISBP2L, SEL1L3, SEMA3A, SEMA5A, SEMA6C, SEMA6D, SENP7,
SEPTIN1, SEPTIN11, SERINC2, SERINC5, SESN3, SETDB1, SETX, SFSWAP, SFT2D2, SGCE, SGSM3, SH2D3C, SH2D4B, SH3PXD2A, SH3RF3, SHANK1, SHROOM3, SHTN1, SIGIRR, SIRAL2, SKIC3, SLAMF1, SLC15A3, SLC16A2, SLC17A9,
SLC1A3, SLC22A16, SLC25A21, SLC25A36, SLC25A37, SLC25A45, SLC25A6, SLC27A1, SLC27A2, SLC2A3, SLC2A4RG, SLC2A8, SLC35E3, SLC38A1, SLC38A5, SLC39A10, SLC43A1, SLC43A2, SLC44A1, SLC44A3, SLC45A3, SLC4A7, SLC5A10, SLC5A2, SLC60A1,
SLC6A1, SLC7A10, SLC7A11, SLC7A2, SLC7A8, SLC9A9, SLCO5A1, SLFN5, SLIT2, SMAD1, SMAD3, SMAD5, SMAP2, SMARCA2, SMIM24, SMURF1, SNTG1, SNX14, SNX22, SNX30, SOCS2, SOCS6, SORBS1, SORBS2, SORBS3,
SORL1, SORT1, SOS1, SOX11, SOX12, SP100, SPAG6, SPATS2, SPATS2L, SPG7, SPMIP5, SPNS1, SPPL2B, SPRED1, SPRY1, SPRY4, SPTAN1, SPTBN1, SPTBN2, SPTLC3, SRGAP2, SRSF5, SRSF8, SSH2, ST8SIA4,
STAB1, STARD9, STAT2, STAT6, STAU2, STC2, STIM2, STK10, STK38, STOM, STPG1, STRBP, SULF1, SULT1A3, SUPT20HL2, SUSD3, SVIP, SYCP2, SYCP2L, SYK, SYNE3, SYNJ2BP, SYNPO, SYNPO2, SYT1,
SYVN1, TACC2, TAF1D, TAFA1, TAMALIN, TAOK3, TAPBP, TARBP1, TAS2R4, TASL, TBC1D31, TBC1D4, TBC1D7, TBC1D8B, TBKBP1, TBL1Y, TCERG1L, TCF7L1, TCF7L2, TCL1A, TDRD1, TDRD9, TEC, TENM2, TENM4,
TERT, TFCP2, TGFB2, TGFB3, TGFBR2, TIA1, TIGD5, TIMP2, TIPE1, TJP1, TJP2, TLCD5, TLE4, TLL2, TMC6, TMCC3, TMCO4, TMEM131L, TMEM217, TMEM220, TMEM266, TMEM278, TMEM63A, TMEM64, TMPRSS4,
TMSB10, TMX4, TNFAIP3, TNFRSF10A, TNFRSF13C, TNK2, TNRC6B, TNS1, TOMM20, TONSL, TOP1MT, TOP2B, TOR1AIP2, TOR4A, TOX2, TP53INP1, TPD52, TPM4, TPP2, TPST2, TPT1, TRABD2A, TRAF3IP2, TRAF5, TRAK1,
TRAK2, TRAM2, TRHDE, TRIB1, TRIM13, TRIM25, TRIM38, TRIM44, TRIM5, TRIM56, TRIM58, TRIM72, TRIML2, TRIO, TRIP6, TRMT9B, TRPC4, TRPM2, TSC22D3, TSC22D4, TSNAX, TSPAN13, TSPAN14, TSPO, TSTD1,
TTC24, TTC3, TTC32, TTC9, TTPA, TUB, TUG1, TUNAR, TUSC1, TUT4, TXK, TXLNB, TXNIP, UBA7, UBASH3B, UBE2J1, UBR5, UCHL1, UGT2B15, UGT3A2, UGT8, UNC93B1, UQCRB, USP34, USP43,
USP46, USP9Y, UTRN, UTY, VAMP5, VAT1L, VAV3, VCL, VEGFB, VGLL4, VIM, VLDLR, VPREB1, VPREB3, VPS13B, VPS28, VPS54, VSIG10, VSTM4, VWA1, WASF2, WASHC2C, WASHC4, WDR6, WNT16,
WNT9A, WSB1, WT1, WWC3, WWP1, XBP1, XPO1, XYLT1, YAF2, YES1, YIPF4, YPEL1, YPEL2, ZBED1, ZBED2, ZBTB10, ZBTB16, ZBTB20, ZC3H11A, ZC3H12C, ZC3H12D, ZCCHC2, ZCCHC7, ZCCHC8, ZDHHC2,
ZEB2, ZFC3H1, ZFHX3, ZFP28, ZFP36L1, ZFP36L2, ZFTRAF1, ZFY, ZFYVE16, ZKSCAN1, ZMAT1, ZMIZ1, ZNF114, ZNF135, ZNF180, ZNF195, ZNF223, ZNF234, ZNF300, ZNF311, ZNF318, ZNF320, ZNF33B, ZNF343, ZNF385D,
ZNF394, ZNF395, ZNF418, ZNF43, ZNF431, ZNF432, ZNF439, ZNF44, ZNF462, ZNF470, ZNF470-DT, ZNF486, ZNF529, ZNF532, ZNF555, ZNF559, ZNF559-ZNF177, ZNF566, ZNF577, ZNF600, ZNF608, ZNF618, ZNF623, ZNF625, ZNF626,
ZNF629, ZNF638, ZNF649, ZNF66, ZNF69, ZNF696, ZNF704, ZNF718, ZNF730, ZNF737, ZNF738, ZNF771, ZNF785, ZNF790, ZNF793, ZNF827, ZNF829, ZNF836, ZNF84, ZNF844, ZNF891, ZRANB2, ZRSR2, ZSCAN18, ZSWIM6,
ZSWIM8

Down-regulated or lower (667):
GABARAPL1, ACSL4, TMEM128, NDUFB8, ESCO2, SELPLG, LRRIQ1, RRM1, TEAD1, RESF1, PLCL1, RAD51, CSNK1A1, TASP1, WDR1, RNASEH2A, IDH3A, SHROOM2, HNRNPR, SEMA7A, ID1, MTF2, MDH2, PRKAA2, GLIPR2,
POLR2F, LCK, AP5Z1, CNOT9, CORIN, SUPT4H1, C2CD4B, SMPD3, FNBP1L, PSMC5, GTSE1, NCAPG2, SELENOK, SUPT6H, TBL1X, WARS1, EIF5, TFDP2, SUSD4, PRCP, PPP6C, CCZ1B, BRME1, BMP4, EXO1,
ANP32B, EPHB1, ARF1, MNS1, SLC19A1, DPEP2, NUSAP1, NDUFA13, MCM7, TCF7, PLPP6, RNF181, RTN3, CCT8, ODF2L, ABT1, MRPL20, DYNLL2, TCOF1, ZNF518A, FRG1, NEIL3, GAD1, ZC3HC1, MKI67,
PRMT7, ARL13B, CYCS, ITM2A, TET2, IPCEF1, DDX18, CHTOP, IRX3, CD8B, PSMD2, CANX, MCM3, SGMS2, PPP1R1C, TFDP1, GSPT1, MINDY2, MIF4GD, XRCC2, TARP, GMNN, ATG13, SLCO3A1, ITPR2,
SLIT3, FYB1, CCNB1, UBE2S, NLGN4X, LTB, RAB8A, MBD4, SCN8A, RNASEH2B, RALGAPA1, CFTR, FANCD2, PSMC4, MGAT4A, TXLNG, NUDT5, UBE2T, RORC, POU4F1, SYNC, SCRN1, DDX56, PSMB6, RDH11,
CCDC112, KPNB1, HELLS, UBE2D2, MRPL40, OCIAD2, JAML, CD3E, ALG9, NRN1, DNAJC9, HEY1, MORF4L1, DYNLT3, CDCA8, U2SURP, BRCA2, GHITM, RIOX2, ZWINT, LRPAP1, UBLCP1, CDC27, HMGN1, POMP,
RIOK1, PRC1, TPM3, GUCY1B1, DBF4, ANAPC1, RWDD1, PSMC1, HMMR, USP1, BOLL, POLA1, S100A6, LIN28B, TPX2, CD300A, CCDC91, BAIAP2, PLEKHG1, NOTCH3, STARD7, METAP1, DEK, ACAD8, RWDD4,
RUNX3, NDUFB2, UBE2L3, SFXN1, ISOC1, GRWD1, PCLAF, LRRC58, SOD1, PSMF1, SH2D1A, YWHAB, CDK6, CHTF18, MAP4K4, NDUFA12, EPHB6, SLC25A17, SNRNP25, RPA3, YKT6, CCT4, CCDC34, TUBB, PTP4A2,
BSCL2, MIER2, DNAJC8, DNAJA1, RCC1, SOBP, FGR, AXIN2, GRSF1, SRR, POLR1F, KHSRP, EXOSC9, SH3GL3, PSIP1, RRM2, TRAT1, NASP, H2AZ2, TCF12, UBC, RAN, NECTIN3, EIF3CL, MICOS10,
SYNE2, MRPL37, PRSS21, PDE3B, SNRPD3, NSFL1C, RAB5IF, YWHAE, BOLA2-SMG1P6, SASS6, VOPP1, FAF2, GINS2, NDUFA2, HS6ST1, CCT6A, AAGAB, SSBP3, CKAP2, NCOR2, DPP9, HOXB3, NOTCH1, BZW1, NDUFS6,
GUF1, CD1D, APBA2, TCEAL4, CD1B, NUP50, TRAPPC3, TMA16, CEP70, MRPL14, PSMD1, TMED9, UFD1, PPP4R2, BEX4, DNAJA2, CCT3, SALL3, NSA2, SERTAD2, RYK, TAC4, QTGAL, TIRAP, PCOLCE2,
SH3TC1, SRSF2, MOCS1, FKBP4, HIKESHI, MAPKAP1, MAPK1, SAP18, POLR2J, HNRNPD, IGSF9B, CETN3, SALL2, CCT7, CD3D, MTCH2, FANCI, BRD7, BEX2, NSD2, PGAM4, CDC7, VTA1, TUBA4A, SRRM1,
DPY19L2, GCH1, PPP1CB, SLC20A1, DST, GADD45GIP1, NELFE, RBM8A, PSMB4, ZCCHC9, CHMP4B, CDCA7L, PSMD11, PCCB, SEC16A, SFXN4, PDAP1, GSE1, BOLA2B, PA2G4, RTF2, SKA2, DDX3X, ACOD1, AMZ2,
EPB41L4B, PSMA5, CDC25A, TAF7, ATL3, SEC11A, MCM4, SNRPD2, UBE2A, SNRNP27, SIKE1, PHIP, DENND1B, FAF1, LDHD, POU2F1, LCT, APCDD1, GPANK1, SLC7A1, HIRIP3, CA8, TLE3, ABHD10, OGN,
EIF1AX, PRKAR2B, KIF21A, HDLBP, CSNK2B, KNL1, DAZAP1, ATP5PB, YWHAZ, CDKN2C, NCAPG, CENPW, C9orf78, LZTFL1, TMBIM6, ANKRD18A, AP1B1, LMAN1, VANGL1, EDARADD, HOXD13, C1orf21, ZNF512B, CD1E, LYAR,
UBXN4, TMEM50A, EGLN3, AIF1, KIF3A, ANXA5, SMC1A, LSM3, PHYKPL, RANBP1, FBL, TMX1, KIF7, MCUR1, RORA, UBA6, ARL4C, EZH2, EMC8, HMGA1, ZDHHC3, TMEM167A, TNIK, FOCAD, OLA1,
PGK1, SNX10, CKAP2L, PGP, ADA, PSMA4, EIF1, CXXC5, SYNCRIP, TSPAN7, SPC24, RBMX2, MRPL57, C19orf53, HDAC4, SPDL1, CBX3, HNRNPAB, DIAPH3, SMC3, EVL, KPNA2, IFT56, RAB33B, HSP90AA1,
COPS3, NRARP, MCM6, RBBP7, MMP1, NOL7, STK38L, FTH1, BCHE, CSTF2, NDFIP2, MTRFR, YTHDF2, POLR1A, APBB3, FXYD2, BAZ1B, NCAPH, PCMT1, LSM4, IWS1, MRPL51, ATAD5, SFTPA2, HADH,
FBXO43, KIAA2013, SRPK1, SSRP1, SETBP1, VPS72, MAST4, IKZF1, SETD3, ARHGAP11A, XRCC6, RALY, RAD50, ZNF83, EIF2S2, SHISA9, BBS7, BEX3, IFI16, UQCR11, RUBCNL, ING3, NEDD1, HMGN5, GUK1,
ASRGL1, AQP3, PSMB2, ACOT13, TMED1, SNRNP48, XRCC5, CR2, RGPD3, PSME3, UPF1, CENPE, UBE2I, CENPU, GLO1, SLF1, PRPF40A, CDC45, USP37, MAPK6, HSPH1, PAFAH1B1, CHAF1A, SLC4A4, TRMT6,
ILF3, QDPR, MDH1, PLPP3, G3BP1, HIGD1A, NUCB2, NUDC, LRRC28, MCM10, CALM3, PLEKHG4, BCL11B, VAPA, HIVEP3, CEP152, YBX3, MNX1, HOXB4, RBMS1, H1-2, UBE2E3, VMA22, TFRC, PPP2R1B,
SURF4, TET1, MAPRE1, TSGA10, PSMA7, CD247, H2AZ1, SRPK2, MEA1, ASF1B, NBPF11, HSD17B8, PRKAA1, LRIF1, DTX3, PBDC1, SMC4, NQO2, STRA6, NMT1, SEPTIN2, HNRNPA2B1, SLC35A4, SRGN, YWHAQ,
BUB1, TOP2A, ATP5MC3, KLHL4, CXXC4, BIRC5, MRPS6, VRK1, GOLGA8A, SDHC, PTCRA, UQCRFS1, IRX5, MCM5, RNASE7, ITPRID2, ZMYM2, ATP1B3, MSL3B, IKZF2, PURA, CASP8AP2, ITGA4, MAP10, DAB2,
PIP4K2A, POLD2, DYRK4, CLSPN, COX8A, IRF8, ATAD2, SP5, DEGS2, PIGX, NOP14, TYMS, NDUFA10, PSMB1, ELOVL4, CPA4, ELOB, PPIF, C1orf35, TNRC6C, TXNL4A, CEP41, CBX5, KIF20B, KIF2A,
JADE1, TSPAN5, CHI3L2, GATAD2A, COXFA4, ESF1, CPA5, ENOSF1, SEPTIN6, CLCN3, DNMT1, DKC1, EEF1AKMT1, EME1, STMN1, CDT1, NDUFA6, VCF2, ZNRF1, SUPT16H, GPC1, CKAP5, UBA52, SZRD1, HACD3,
RBM14-RBM4, DNAJC5, DHFR, PIGL, MRPS5, RBBP8, MRPS21, TMEM158, TCEAL9, WBP11, TOX4, BAIAP3, CIB1, PPM1L, SLBP, CNTLN, ENO1, ADAM10, SPC25, TRPS1, MXD3, CLPTM1L, CDC5L, GATA3, CPVL,
COMMD4, TTK, EIF3K, AP3D1, FOXN3, KIF15, DTL, GNB1, EMG1, PYHIN1, CD1C, RNASEH1, CBL, INCENP, LYST, JPT1, RUMY4

Gene set: GSE135350 2 V 1 DEXAMETHASONE HUMAN
Study: GSE135350
